# CRCGN015_MCF10A_48H:H20

Organism: Homo sapiens
Source: Harmonizome dataset Carcinogenome Chemical Perturbation Carcinogenicity Signatures
Set type: small molecule perturbation
Association: gene-small molecule perturbation associations by differential expression of gene following small molecule perturbation
Measurement: gene expression by L1000 assay

estradiol 34.78 um perturbation at 48 h in MCF10A (Carcinogenome)

Increased expression (6):
DNAJB2, GNAI1, KDM5A, FZD1, SIRT3, MAP2K5

Decreased expression (3):
S100A8, NCK1, PLK2
